Set: X31(H3N2)_12hour_None_GSE37245
Species: Homo sapiens
Database: Harmonizome dataset GEO Signatures of Differentially Expressed Genes for Viral Infections
Study: GSE37245
Link: http://www.ncbi.nlm.nih.gov/geo/query/acc.cgi?acc=GSE37245
Set type: virus perturbation
Association: gene-virus associations by differential expression of gene following viral infection
Measurement: gene expression by microarray

Increased expression (300):
ZNF592, CAPRIN1, ZFP1, PAK2, ACTR3, SLC38A2, PRPF4, VPS4A, REST, BRD3, TAOK3, TTC9C, UBXN8, APPBP2, CCNYL1, DCLK1, PRKX, CLDN1, PAF1, TRIM27, BRD1, ZRSR2, PSME3IP1, BAZ1B, TRIB2,
SPRYD7, CLINT1, TGS1, RAD54L2, RBM18, CGGBP1, FUNDC1, HNRNPH2, CSTF3, EZR, ILDR1, PINX1, SNAP23, TIMM44, C6orf120, IMMT, ACOX1, ALS2, STC1, LYAR, SGMS2, PPP1R15B, SECISBP2, TUBA8, MPRIP,
TMEM183A, HOMER1, KHDC4, TRIM6-TRIM34, COA5, CLN5, PLEKHA3, PRPF38B, PRKCH, CLDN12, RHOJ, KLRB1, GPKOW, TMC7, RTF1, PPM1G, TSTD2, XTBD1, SMARCA4, FGF2, METTL6, CDK6, SNX16, EIF4G3, SLC20A2,
POLA2, SRSF6, SELENOI, UBXN4, MYADM, TPD52L1, DBR1, CEMIP2, SNX3, TMC4, PRMT5, ETS2, MINDY3, SMAP2, PSMD4, SEC23IP, ZFAND2A, TYW5, UACA, WTAP, DNTTIP1, MTRR, TCERG1, DCP1A, NUP133,
CRBN, YTHDF1, PRR14, STIP1, RBM24, NUFIP2, FSAF1, CNTN1, HSP90AB1, IER3IP1, TMEM38B, CTDP1, MACROH2A1, QSOX2, TAF9, KCTD11, SFPQ, PITPNA, CSTF1, MIER3, TMEM9B, NCBP1, STX4, LRATD1, NASP,
CUL5, PIGT, ADO, TBL2, SPTLC1, ZDHHC13, URB2, LOC730101, MYH6, AGGF1, UCKL1, ANKRD11, LYVE1, SRSF4, INO80C, PDLIM5, POLE4, DDX27, TRAF6, ELK1, CKMT2, SUV39H2, ATP6V0A2, DSN1, MGAT4A,
DNAJC7, SF3A3, EIF4ENIF1, AAK1, IMPG2, NBN, DHX15, MSH6, LUZP1, ZFP90, CMTM3, SOCS6, GOSR1, SRSF11, LARP7, NLK, ZBTB11, ENTR1, EBNA1BP2, BTBD10, PNISR, MRAS, GAB1, MRPS15, KLF10,
NDUFAF4, HMGXB3, HNRNPM, MIS12, ERGIC2, APLF, RARS1, FUBP3, GNG12, ATXN1L, NSD2, UBFD1, PALS2, PSEN1, USP16, PIGU, DCBLD1, EIF4E3, TTPAL, ZDHHC5, KDELR2, EID2, ZNRD2, CCNL2, PATL1,
ACADL, CWF19L1, MAST4, TCEA1, TSPAN5, CEP19, MTA2, CD164, RBM22, MED19, MPHOSPH10, AP3B1, FASTKD5, ARPC5, CRYBG1, RBM12, PCDH19, SLC35E1, POFUT2, TBPL2, WDR82, NAA50, P2RY12, TSC22D2, ARL6IP6,
AP1AR, STRAP, CCNB2, RPL4, GINS3, UBA2, HCCS, BPNT1, TLE4, UGDH, GOLPH3, BRAP, IL7R, SBDS, LIN54, LUC7L, CTNNA3, PSMD10, GNAI1, ERCC3, ACIN1, STX7, EIF4G1, NOPCHAP1, ATP5F1D,
EIF3J, ACER2, HNRNPH1, RWDD4, ELF2, RRP1B, ISM1, FGL2, SFRP1, PPP1R11, RALA, CHORDC1, PTGS1, PPFIA2, CASC3, TMEM167B, GAB2, GALNT4, AGTRAP, RCOR1, CDC50A, VOPP1, OLA1, YWHAG, PDAP1,
CDC6, DNAJB5, TBC1D9, PA2G4, CORO1C, GCC1, ERH, THAP1, ANKRD27, BOD1, IPMK, HNRNPAB, DNAJC25, LNX2, OGFOD1, GFPT2, TMEM39A, RSAD1, BCLAF3, SLC7A6, TOP1, EIF1AD, RNF115, NUP58, CCND1

Decreased expression (300):
TRAPPC2L, PPM1H, VAV2, DNAAF1, RNF215, SLC22A15, DPCD, C19orf44, DUSP4, NWD1, SYNE1, EIF3F, TRO, TNPO2, RIMKLA, MEGF6, AKAP8L, SLC23A2, BLOC1S2, FKBP15, FBXL2, JHY, STAMBP, DIP2A, CCDC88C,
ARHGAP33, DNAJB2, MMS19, MPP1, NEDD9, TMEM97, ARAF, SNX29, HIPK2, ATG7, KLC4, HDAC10, TRIO, PDIA2, USP20, ZC3H12B, DTNB, THADA, HIP1R, EXOC7, UBXN6, BCAM, SSNA1, NHLRC4, ARHGDIG,
ZNF474, NAA35, REEP5, IGIP, EXOC4, KDM4A, RABEP2, LPAR3, CDH22, CNPPD1, ABCB6, ARAP1, SCFD2, MGRN1, CLPB, LZTR1, TNRC6A, FBXL9P, TTBK2, POU2F2, MORN1, MAN2C1, RASSF7, ALDH3B1, SOX11,
ZNF446, FBH1, C1orf185, DAAM2, MORC4, TNKS, TTC16, SCN2A, CHCHD6, SLK, DHX29, ZXDC, PKN1, FAM234B, TTL, KIF24, RRAS, ABCC3, TOP3B, GLB1L3, CORO1B, MAGIX, ARHGAP26, DIAPH1, CDK5RAP2,
CEP164, TEKTIP1, TP53I13, ELP2, CAMK1, TCTN2, TMEM63A, ENO4, WWP2, FAM32A, FBXW8, INTU, P4HTM, AP1M2, PARD3B, CNN2, CDC42BPG, ARHGEF12, FAHD2B, IGF2R, AP2A2, FRAT1, NFRKB, PNPLA6, GALT,
PDXDC1, FERRY3, IL4, YIPF1, RABEPK, TMTC3, NRBP1, ABHD2, TK2, PELO, NR2C2, TSC1, TLN2, RNF181, LOC389765, WWOX, COA3, ATG4B, ACTR5, ACCS, USP22, ADARB2, GNGT2, MYLK, EXOC8,
TNS3, SMARCB1, LARS2, ZNF212, ARL1, SH3BP5L, EEF2KMT, ERGIC3, HOGA1, WWC1, CDC25B, ANKRD40, SLC3A1, ANAPC2, PLEKHH1, ZNF512B, DCXR, TYRO3, ARPC3, DRC7, CFAP74, SLC35B3, ZBTB22, MPND, ARHGEF18,
TDP1, FADS3, PRPF40B, IMPDH1, ANXA11, LRRC46, MCM3AP, AP1G1, TCTN1, SPATA24, VSIG2, MAP3K9, FAM76A, KIF26B, TSC22D3, TRMT10B, VWA3B, ATXN10, BCAP31, MCPH1, TASP1, SEMA4F, USF3, AIFM3, TOM1L2,
TAB1, SGSM3, CDK5, OSGIN2, SUN1, AAR2, ERLIN2, ACSF3, KRTAP4-6, MYH7, SGSM2, GOLGA2, XPC, TFCP2L1, POLR3A, ICAM2, ZNRF2, IL21, GCAT, SH2D1A, SNX15, ODAD4, DNM1L, PRR5L, DCTN1,
CLSTN1, TBC1D17, GALNT2, OSBP, AGBL3, DEPDC5, TTC9B, STIMATE-MUSTN1, OSBPL5, ASCC2, MTHFD2L, DHTKD1, FAM110B, SIRT3, CNOT10, UBR1, ACTN4, TBCCD1, LOC100652824, P2RX6, PANK4, PXDN, SNAP47, MTMR9, MICAL2,
EHMT1, MDM4, MGAT5, BIK, LRATD2, GLYR1, RSPH9, MIA2, SPEF1, CC2D1B, NEURL4, RDH16, BIN3, ACLY, ETAA1, CCDC9, IGF2BP1, FMNL3, IQCH, RANBP6, USP19, ZMIZ1, USP5, ADCK2, DUSP9,
PPP1R16A, LRRC57, SLC25A10, ERCC4, DNAJB13, ZFYVE27, GIGYF1, TTF2, GON4L, PARP1, FAM120C, NHLRC1, GRHL2, DAPK2, SLC44A5, THBD, GSX2, FAM53B, ANAPC5, USP4, ATP11A, APBB1, KLHDC10, CWC27, DNM2
